Gene list: LJP007 HA1E 24H-dasatinib-0.12
Species: Homo sapiens
Database: Enrichr library LINCS L1000 Chem Pert
Set type: genes differentially expressed after treatment with a drug or compound
Resource: https://clue.io/

Up-regulated or higher (42):
- CRELD2 (CRELD disulfide isomerase 2)
- STON1 (stonin 1)
- P4HTM (prolyl 4-hydroxylase, transmembrane)
- IFI27 (interferon alpha inducible protein 27)
- DDX60 (DExD/H-box helicase 60)
- ANK3 (ankyrin 3)
- PRG2 (proteoglycan 2, pro eosinophil major basic protein)
- FBLN1 (fibulin 1)
- WDR7 (WD repeat domain 7)
- NRCAM (neuronal cell adhesion molecule)
- TRIM22 (tripartite motif containing 22)
- DACH1 (dachshund family transcription factor 1)
- KRT13 (keratin 13)
- DDIT4 (DNA damage inducible transcript 4)
- HPGD (15-hydroxyprostaglandin dehydrogenase)
- GALNT6 (polypeptide N-acetylgalactosaminyltransferase 6)
- PSMB8 (proteasome 20S subunit beta 8)
- S100P (S100 calcium binding protein P)
- BEX3 (brain expressed X-linked 3)
- H2BC8 (H2B clustered histone 8)
- PBLD (phenazine biosynthesis like protein domain containing)
- TSPAN6 (tetraspanin 6)
- TUG1 (taurine up-regulated 1)
- MANSC1 (MANSC domain containing 1)
- CHI3L1 (chitinase 3 like 1)
- SPINK1 (serine peptidase inhibitor Kazal type 1)
- CDKN1A (cyclin dependent kinase inhibitor 1A)
- ETV1 (ETS variant transcription factor 1)
- IFI44L (interferon induced protein 44 like)
- RGS2 (regulator of G protein signaling 2)
- ECM1 (extracellular matrix protein 1)
- HOPX (HOP homeobox)
- ETFB (electron transfer flavoprotein subunit beta)
- WFDC1 (WAP four-disulfide core domain 1)
- ISG15 (ISG15 ubiquitin like modifier)
- AREG (amphiregulin)
- PBX1 (PBX homeobox 1)
- TENT5A (terminal nucleotidyltransferase 5A)
- TCN1 (transcobalamin 1)
- CAMK2N1 (calcium/calmodulin dependent protein kinase II inhibitor 1)
- NR2F1 (nuclear receptor subfamily 2 group F member 1)
- RPS6KA5 (ribosomal protein S6 kinase A5)

Down-regulated or lower (44):
LRRFIP1 DSP SCGB2A2 POU2AF1 MOK MSMO1 STK26 ETS1 SQLE DLK1 XBP1 TUBB2A SCD ANPEP RHOB VCAN GSPT1 CAV1 HMOX1 INSIG1 MAGEA6 UAP1 BPHL TNC RCAN1
SERPINE1 TNS1 PYCR1 FABP5 TPM1 JMJD6 SC5D IGHM FASN MAGEA3 PIP KLF2 HMGCS1 RABGGTB IGFBP3 IER3 TWF2 COL1A1 STC2
